Organism: Homo sapiens
Source: Harmonizome dataset Tahoe Therapeutics Tahoe 100M Perturbation Atlas
Set type: drug perturbation
Association: gene-drug perturbation associations by differential expression of gene following drug perturbation
Measurement: gene expression by RNA-seq

Increased expression (100):
EXT1 ASPH TMEM156 CRIM1 ATP2B1 HIVEP2 NR3C1 MAP4K4 FNDC3B TBC1D8 PTK2 SMAD3 ANKRD28 GLIS3 CENPF ELL2 HIF1A RICTOR EPS8 GBE1 VEGFC MYH9 DST NTN4 FNDC3A
TFPI MBNL1 NPAS2 PITPNC1 AKAP12 NRIP1 SMYD3 ABCA1 LTBP1 RNF145 MKI67 SVIL NRP1 WWTR1 VCL CD109 GALNT2 CD55 MKLN1 UBR5 PPFIBP1 HIPK2 MCTP2 NPM1 HELZ
TPM3 IL6ST TPR KMT2E RAB10 SIPA1L1 FAT1 ERBIN NAMPT ITGB1 WAC TGFB2 TXNRD1 ITGA2 MYOF ATP2B4 SPRED2 PTPN12 DHX15 TRIO SHB ZSWIM6 PUM2 CDC42BPA RBMS1
TOP2A RASAL2 RAB31 ATXN1 ETNK1 AHR CDH11 VMP1 YBX3 YAP1 UBE2E3 ENAH AKAP13 NHS JMJD1C FOXP1 ASAP1 SIK3 DOCK5 MSN RERE HUWE1 CD44 SDC2 LRBA

Decreased expression (100):
- CYP1B1 (cytochrome P450 family 1 subfamily B member 1)
- PTGS2 (prostaglandin-endoperoxide synthase 2)
- NRG1 (neuregulin 1)
- HSP90B1 (heat shock protein 90 beta family member 1)
- HLA-B (major histocompatibility complex, class I, B)
- GAPDH (glyceraldehyde-3-phosphate dehydrogenase)
- SQSTM1 (sequestosome 1)
- HSPA5 (heat shock protein family A (Hsp70) member 5)
- FN1 (fibronectin 1)
- PTMA (prothymosin alpha)
- TMSB10 (thymosin beta 10)
- S100A6 (S100 calcium binding protein A6)
- TPT1 (tumor protein, translationally-controlled 1)
- IFI27 (interferon alpha inducible protein 27)
- NDRG1 (N-myc downstream regulated 1)
- TMSB4X (thymosin beta 4 X-linked)
- CANX (calnexin)
- P4HB (prolyl 4-hydroxylase subunit beta)
- FTL (ferritin light chain)
- MRPS6 (mitochondrial ribosomal protein S6)
- ZFP36L1 (ZFP36 like 1 zinc finger CCCH-type)
- SERPINE2 (serpin family E member 2)
- SFTPA2 (surfactant protein A2)
- SLC5A3 (solute carrier family 5 member 3)
- HLA-A (major histocompatibility complex, class I, A)
- RPL31 (ribosomal protein L31)
- STC2 (stanniocalcin 2)
- RPL35A (ribosomal protein L35a)
- PLIN2 (perilipin 2)
- TFPI2 (tissue factor pathway inhibitor 2)
- SOX4 (SRY-box transcription factor 4)
- RPL26 (ribosomal protein L26)
- SCD (stearoyl-CoA desaturase)
- CALR (calreticulin)
- RPS24 (ribosomal protein S24)
- RPL37A (ribosomal protein L37a)
- IFI6 (interferon alpha inducible protein 6)
- B2M (beta-2-microglobulin)
- ATP1B1 (ATPase Na+/K+ transporting subunit beta 1)
- GNAS (GNAS complex locus)
- RPL9 (ribosomal protein L9)
- RPL34 (ribosomal protein L34)
- ACTG1 (actin gamma 1)
- CADM1 (cell adhesion molecule 1)
- RACK1 (receptor for activated C kinase 1)
- LRRC23 (leucine rich repeat containing 23)
- CTSD (cathepsin D)
- AEBP2 (AE binding protein 2)
- SLC25A37 (solute carrier family 25 member 37)
- RPL23 (ribosomal protein L23)
- TPI1 (triosephosphate isomerase 1)
- RABGEF1 (RAB guanine nucleotide exchange factor 1)
- P4HA2 (prolyl 4-hydroxylase subunit alpha 2)
- MMP13 (matrix metallopeptidase 13)
- LAMB3 (laminin subunit beta 3)
- CXCL8 (C-X-C motif chemokine ligand 8)
- EGR1 (early growth response 1)
- IGFBP3 (insulin like growth factor binding protein 3)
- IRF2BP2 (interferon regulatory factor 2 binding protein 2)
- LIMCH1 (LIM and calponin homology domains 1)
- MT2A (metallothionein 2A)
- RPS21 (ribosomal protein S21)
- RPS25 (ribosomal protein S25)
- LOC112694756 (uncharaterized LOC112694756)
- RPS8 (ribosomal protein S8)
- LOX (lysyl oxidase)
- RPL37 (ribosomal protein L37)
- RPLP1 (ribosomal protein lateral stalk subunit P1)
- RPS27 (ribosomal protein S27)
- PDIA4 (protein disulfide isomerase family A member 4)
- RAI14 (retinoic acid induced 14)
- IER3 (immediate early response 3)
- RPS27A (ribosomal protein S27a)
- CD63 (CD63 molecule)
- TENM4 (teneurin transmembrane protein 4)
- ENO2 (enolase 2)
- RPS12 (ribosomal protein S12)
- TMEM165 (transmembrane protein 165)
- FTH1 (ferritin heavy chain 1)
- GNPDA1 (glucosamine-6-phosphate deaminase 1)
- RPS6 (ribosomal protein S6)
- FAM20C (FAM20C golgi associated secretory pathway kinase)
- ARF1 (ARF GTPase 1)
- RPS3 (ribosomal protein S3)
- S100A10 (S100 calcium binding protein A10)
- GFPT1 (glutamine--fructose-6-phosphate transaminase 1)
- TM4SF1 (transmembrane 4 L six family member 1)
- P4HA1 (prolyl 4-hydroxylase subunit alpha 1)
- RPL12 (ribosomal protein L12)
- S100A9 (S100 calcium binding protein A9)
- RPL38 (ribosomal protein L38)
- SLC16A3 (solute carrier family 16 member 3)
- DNAH5 (dynein axonemal heavy chain 5)
- SPDYA (speedy/RINGO cell cycle regulator family member A)
- LOC102724023 (glutamine amidotransferase class 1 domain containing 3B)
- RBPJ (recombination signal binding protein for immunoglobulin kappa J region)
- RPS16 (ribosomal protein S16)
- RPS5 (ribosomal protein S5)
- ENO1 (enolase 1)
- EIF1 (eukaryotic translation initiation factor 1)

Set: Mitoxantrone (dihydrochloride)_SW 900
Mitoxantrone (dihydrochloride) perturbation in SW 900 cell line (Tahoe Therapeutics)
